# CACNB1

Organism: Homo sapiens
Source: Harmonizome dataset LINCS L1000 CMAP CRISPR Knockout Consensus Signatures
Set type: gene perturbation
Association: gene-gene associations by differential expression of gene A following perturbation of gene B
Measurement: gene expression by L1000 assay

calcium channel, voltage-dependent, beta 1 subunit. The protein encoded by this gene belongs to the calcium channel beta subunit family. It plays an important role in the calcium channel by modulating G protein inhibition, increasing peak calcium current, controlling the alpha-1 subunit membrane targeting and shifting the voltage dependence of activation and inactivation. Alternative splicing occurs at this locus and three transcript variants encoding three distinct isoforms have been identified. [provided by RefSeq, Jul 2008] (NCBI Entrez Gene Database, 782)

Increased expression (249):
EGR1, C3, AQP3, ATF3, CCNA2, DYNLL1, SPRED2, CCN2, GPNMB, TIMP3, CXCL14, DIPK1A, HSPB1, PLIN2, SERPINA1, C1QB, CXCL8, FABP4, MEIS1, RGCC, FN1, HSPA1A, FAM107A, CD163, SERPINB2,
FCGBP, HEY1, CD14, TYROBP, PLAT, EMP1, CD74, KCTD12, PLLP, ANXA1, CNTN1, TFPI2, AKR1C2, ARHGDIB, C1QA, IL6ST, IGFBP5, SCGB2A1, MGLL, SRPX, NT5E, S100A11, HTRA1, PERP, COPS7A,
KRT23, RHOBTB3, RIN2, RCAN1, TPPP3, ADM, UCP2, ABCA1, S100A8, SGCE, RGS4, LAMB1, FNDC3B, GLDC, MXRA5, TMEM176B, TMT1A, CFI, MS4A4A, HS2ST1, WSB1, HLA-DQA1, HLA-DRA, KRT5, PROM1,
C3AR1, VSIG4, GNAS, RGS16, ITGA6, A2M, EIF5, APOC1, ANPEP, GEM, KANK1, ZNF706, KCNJ15, MT1M, LRRC17, SCPEP1, ECM1, S100P, SLC2A3, PTPRN2, SPARCL1, THBS1, CSRP2, YWHAZ, ID3,
DAAM1, MNAT1, APOE, PFKFB3, ASAP2, CCL20, CD53, OLR1, APOD, CTSZ, AKR1C1, MFSD1, ITM2C, GNG11, SWAP70, EIF2S3, WEE1, MT1F, FABP5, CEL, MT1X, C1S, XIC, THBS4, APOC2,
APOLD1, FCER1G, HMGA1, AHR, NCALD, CHIC2, SLC20A1, BTG2, LPXN, SEH1L, HSPA6, RGS5, RFTN1, SPATS2L, G0S2, HSP90AA1, SPRY4, AZIN1, BAMBI, LYN, GPX3, CDKN1A, RUNX1, FERMT2, LAPTM5,
CTSB, MMD, SAT1, PXDC1, SLCO2B1, ANGPT1, MAP1LC3B, TMEM260, FOSB, GSDME, CLEC2B, CTSH, TGFA, KRT7, ASAH1, LIMS1, NOLC1, THBS2, SERPINA5, AP1S2, F2RL1, SLC31A2, CPM, IFI30, DRAM1,
HLA-DPA1, ATP6V1C1, TXN, PPP1R15A, MSR1, EDN3, MIR22HG, ASRGL1, GALNT6, DHRS2, ALOX5, NPC2, UGCG, CTSL, CFB, CSNK1A1, COL6A3, MCL1, PLPPR4, RRAGD, MARCKS, AEBP1, YTHDF1, AMIGO2, LAMC1,
PITX3, MATN2, FILIP1L, KRT19, HTR2B, CRYAB, FOXF1, CLIC5, NEDD9, PLAAT4, CCL2, JUN, TBC1D8, KCNJ16, TNS3, FRMD4A, MAFF, VWF, PELI1, MGP, MMP9, GADD45A, DDX21, PRNP, TFPI,
PLBD1, CTSC, HLA-DMB, LCP1, RRAD, TNFAIP3, TUBB2B, EVI2A, PALMD, MUC16, UPK1B, PNMA2, SGK1, MAGEA3, OSBPL3, GPRC5A, ZYX, DKK1, LMO2, MYOF, ITIH5, DOK5, LAMA2, AFP

Decreased expression (250):
ADO, EIF1AY, RPS4Y1, TFF1, SLC6A8, FIS1, NTS, ACP3, FBXO11, TARP, EEF1A2, ACAT2, CRABP1, TMSB15A, NELL2, METRN, CXCL13, GSTT1, SERPINB9, ORC1, PRDX2, RAB38, IGFBP2, ETFB, CHKB,
NEFH, CST7, SMARCD2, SFTPA2, KLK2, KDM5D, BLTP2, EIF2AK2, PRPF19, CYFIP2, DNAJA3, NME3, EHHADH, WDR7, GOLM1, ATP8A1, CLU, ENPP2, MS4A1, CDK19, DNAJC12, PDZK1IP1, DCXR, TMEM158, MAGED1,
TST, GREB1, XK, SFTPC, TPD52L1, POMZP3, NME4, MLPH, SELENBP1, LTF, RAD23B, HBD, MARCHF8, SPINK2, GSPT2, SRC, COG7, TTC39A, RXRA, EREG, SUV39H1, NT5DC2, BCL11A, RBM38, GTPBP1,
COCH, CD40, P4HB, LTBP2, RUNX3, AHSP, SERPINB4, NKX3-1, CTSW, KRT1, PENK, CYP11A1, OGFOD3, ARL4A, OLFM1, PACSIN3, DDX3Y, UBB, TM7SF2, GPR18, CD151, SERPINB3, COL11A1, BANK1, NQO2,
FZD2, TUBA4A, SRD5A1, CYP1B1, PACSIN2, HIRA, CSTF2T, AXIN1, IFITM1, CSGALNACT1, HMGN5, GLB1L2, TSPAN6, CRYM, SDC1, LY6D, PPA2, EPHX3, S100A7, STAT4, RAC3, PHLDA2, FAM117A, SMCO4, KCNN2,
NDUFA3, KLK3, EPB42, ACOX2, AKAP7, RFC2, AKR7A3, C1orf216, BMP4, SNCA, SLC4A1, POLR2L, PPP3CA, NR4A2, NVL, TLE4, SLC37A4, MPI, GADD45G, MICU2, CDC6, CHN1, RHOF, EZH2, HMBS,
H2AX, CPS1, PNKP, LIG1, RNPS1, G6PD, FGG, SLC2A1, HERC5, NKG7, BIRC5, ASF1B, IRS2, SFTPB, DSG1, ADGRE1, MYO1D, CLGN, NUDT11, PRF1, FABP6, TBL1X, CPA3, HPGD, AGBL5,
LMNB2, SOCS1, ECI1, SNRPA, ANO3, PON3, AAGAB, DUOX2, KIF22, DHCR7, KCNN4, CRLF1, PRAME, NDNF, MICALL1, PAK4, LUM, MRPS2, ARNT2, CRIP2, NUDCD3, TMEM106B, CAMKK2, LRRC15, FAM30A,
ERBB2, RPS26, COQ8A, ELF2, RNF144A, PAFAH1B3, ROGDI, RRM1, ALAS2, KCNS3, NUSAP1, MEPCE, TESC, AKAP8, ST3GAL5, HMG20B, TRAPPC3, P4HTM, MRPL12, CA11, SERPINI1, GTF3C1, GPR88, MPST, MAP3K5,
DEFB4A, DEGS1, MYO5C, EXOSC9, DUT, DNAJC7, LPCAT1, SETMAR, DHCR24, PMF1, CDKN1C, ABCB4, GZMA, MFAP2, CHST2, IGF2BP3, CCNB2, TG, IFITM2, SORD, NIPSNAP1, CKMT2, CCR7, LCMT1, DSC1

Link: https://ncbi.nlm.nih.gov/gene/782
